# NLGN4Y

Organism: Homo sapiens
Source: CM4AI KOLF21J CRISPRi Gene Perturbation Atlas, Harmonizome

Up-regulated genes (237):
COX8C, LHX2, GNAT3, RMDN1, SPINK14, DMP1, FAM186A, TANC2, PCDHAC2, CLEC4F, TTC29, TMEM86B, CHIT1, GPER1, HCST, SPMIP9, SH2D4B, RFPL3, SLITRK1, BCO1, FCAR, HNF1A, ASIC4, TBC1D28, BCL2L1,
AGR2, EMCN, FPR3, RBM44, FAM153A, KCNA5, PITX2, MYLK2, ZNF705D, FGF16, SDSL, ALOX15, TGM2, PAX8, GCM2, TFEC, ZNF648, ZNF560, CTRB1, DEFB134, DOLK, MPZL2, ENG, NLRP1, GALP,
ARHGAP45, TDRD10, TMEM200B, GOLGA6B, TMEM72, TFAP2A, CYB5R5, MC5R, ILDR1, DAXX, PRELP, MEPE, ADRB1, LUC7L3, MAB21L4, HUS1B, ZNF747, FOXE3, SPACA5, LGSN, ANKRD30A, PCDHGA5, GNA15, SP100, PLA2G5,
NLRP10, SLFNL1, OLFM4, TRPC5OS, GPR12, SLC60A1, GPR52, SLC52A1, LMX1B, SRF, GOT1, PON3, RASSF3, FAIM2, SLCO2B1, RSPH4A, OR56B1, TAS2R13, NUDT18, C20orf144, MPIG6B, SPMAP1, SIRPG, MLN, KLRB1,
SPDYE11, NXPH2, PRR20G, UBQLNL, BDP1, CYP2C18, SLC13A5, USP46, SLC17A8, WFDC11, GJA3, KCNE1, MLXIP, TMPRSS3, SHISA5, PSAPL1, AGTR1, OLIG3, FAM163A, CCDC187, C1orf141, ING4, CABS1, CA11, VAMP1,
SEPTIN14, GGN, GALNT5, OPN1SW, CRYBA1, OTOF, SNRNP48, LILRB3, SLC36A3, TLDC2, MYH4, BOLA2, PRDM6, VSIR, PGM5, TSSK6, ZNF639, C1orf94, GJA5, KCTD19, HTRA4, REG4, COL22A1, THSD8, NCCRP1,
NMUR1, TRAM1L1, RTN4RL1, WASHC2A, TNFRSF9, TP53AIP1, MUCL1, PRPH, CACNA1I, SFTA2, CIMAP2, LCN1, CSTL1, EDC3, KCNC2, RRAD, SHD, SPTBN5, NKX6-2, SLC25A34, TF, PPP1R27, TMEM132D, OOSP1, CCNA1,
INSYN2B, MYO1G, RLN3, TMEM233, ADH1B, TNIP3, OR3A1, DRD2, ABCC3, SOX14, CHADL, ASPA, TLR1, PCDHB12, CD86, COL7A1, TMEM214, RP1, SNTN, ISL2, PCDHGB1, TBC1D3I, RHCE, FCRLB, LRRC46,
MAZ, DDA1, VWF, TNFAIP8, USH2A, CCR9, F11, KLK14, TAT, CSMD3, PECAM1, TRAF3IP3, SMIM41, ARHGEF15, ZNF687, ETV2, SHISA8, SPATA46, TBC1D9, KCNK15, FCER1G, AMER3, C5orf46, ARFGAP2, CTAG2,
CALHM5, MYH7, SHOX2, ESPNL, CFAP206, CHRDL2, ZNF100, SPINK2, GLIPR1L2, CCDC198, GALNT15, B4GALNT1
